Mir-1199-5P Double-Negative Coordinating Invasion GSE86024 1
Mus musculus, Enrichr library RNAseq Automatic GEO Signatures Mouse

Study: GSE86024
Set type: genes differentially expressed between conditions of a GEO RNA-seq study

Up-regulated or higher (250):
Sprr2b Dcaf12 Syt13 GM11168 Axl Prrg2 Rnd1 H2bc4 Ehd1 Tusc2 Clca4a Myom1 Fhip1b Arhgdib Stk40 Ubqln2 Eif2d Pmel Krt18 Pnpla2 Cth Ces2f Uggt1 Junb Desi2
Bbs5 Cited2 Gm2420 Tigar Abhd12 Cdkl2 Atp2a1 Perp Gm8138 Tent5b Cntn2 Nr4a1 Entrep2 Dab2 Tnfrsf9 Bsnd Frrs1 Slc52a3 Dnajc16 Plk3 Jarid2 Mgam Ttn Col6a5 Tenm2
Plek2 Tmem65 Fastk H2ac19 Enkur Dnase1l1 Grep1 P2ry14 Neu1 Galnt3 Mindy3 Ckmt1 Dsg4 Slc1a1 Sel1l3 Gask1b Grk2 Garin1a Sp140l2 Bcl2l2 H2bc6 Stim1 Galc Mfsd6 Sun1
Slc25a25 Ppme1 Itgal Sel1l Sfn Tmt1a3 Rrp9 Ddhd1 Asl Rdm1 Ripk4 Cyb561 GM10801 BC034090 Calr4 Ptges2 Crtac1 Cdipt Sack1h Dnah10 B230219D22Rik Hsd17b7 Plxna4 Fjx1 Pwwp4a
Sytl5 Spef1l Hsf5 Lrp8 Rab33b Nipa2 Ccdc120 Dusp5 Atxn7l3b Magec2 Krtap3-2 Gch1 Ptrh1 Igfbp4 Setd3 Slc6a13 Slc37a1 Dnase1l3 Plch2 Slc44a4 Ppp1r2 Pdzd7 Slamf1 S100a14 Steap4
Tuba4a Slc4a11 Cdc42ep5 Phf8 Gdpgp1 Tollip Vps37b Cntnap2 Gsto1 GM10800 Lrrc27 Arsg Lman1l Abhd3 Rnf11 Tmem102 Zdhhc9 Dedd2 Slc31a2 Prss32 Golga7b Gtpbp2 Ppp1r13l Ptprt Atf3
Krt6a Synpo2 H3c15 Lgals3 Fyco1 Sall1 Chfr Stx3 Odad4 Sema3a Gm3336 Msln Ero1b Tfb1m BC067074 R3hdml Gtsf1 Abcc12 Gsg1 Got1 Usp17la Hook2 Itih2 Slc4a9 Ccdc80
S100a7a Serpinb8 H1f3 Wfdc3 Gpr137b C9orf72 Tmem184a Snx16 Usf2 Mthfr R3hdm4 Pnliprp2 Cxcl16 Zbtb32 Serp1 Abcb11 Cdkn1a GM10718 H1f2 Tpm3 Stk25 Zmynd15 Dcaf8l Ptprm Asb4
Nhs Themis3 Fam98b Fcmr Astn1 Necap1 Cyld Ereg Spty2d1 Syt1 Dnah8 Slc39a8 Thsd7b Dok2 Ccn1 Krtap1-5 Mvb12a Arrdc4 Prkch Mpi Coq10b Cdk2ap1 Lamb3 Plcb4 Dnah9
Gabrg3 Rusc1 Lce1d Ankrd29 Slc6a12 Lysmd1 Pramel54 H2-DMa Gm5989 Mmgt2 Thap6 Itgb4 H1f4 Tmem231 Mttp Kcnab2 Tjp2 Cldn6 Klhl18 Hmox1 S100a11 Kcnk1 H3c14 Spint2 Htra1

Down-regulated or lower (250):
Akt3, Nudt19, Ptch1, Rgs10, Eya2, Mcm9, Spred1, Afap1l2, N4bp2, Mcm4, Wdr6, Paxip1, Pdf, Epor, Sorbs2, Ncoa2, Faap100, Srpk3, Plxna3, Metap1d, Alg10, Vezf1, Cdc42ep1, Evc, Ypel2,
Rhou, C920009B18Rik, Ppil1, Sall3, Nod1, Myo18a, Sipa1, Mxd4, Uba7, Snrk, Stag1, Slc30a4, Plekha8, Agap2, Gbp9, Ppp4r2, Pik3ap1, Cln6, Dctn1, Epas1, Pofut4, Adgrb2, Mfsd1, Drg1, Pbx1,
St3gal1, Akap13, Synrg, Iqcg, Ppp2r3a, Smad5, Tmem131l, Pald1, 1110038F14Rik, Ankrd16, Cep85, Chd9, Gabpa, Fam76b, Dock7, Lrrc49, Patz1, Rtl6, Ctcf, Ccdc50, Parp14, Ston1, Zfp239, Arhgef10, Sort1,
Brd9, Skp2, Cntnap1, Slc39a10, Tle3, Sema5a, Bicc1, Gm9575, Glrx, Epc1, Slc12a7, Padi1, Bnip3l, Klhl20, Dhrs4, Sbsn, Arid1b, Hdac1, Gm12879, Ppp6r3, Adamts1, Ublcp1, Map3k12, Sumf2, Hmgb3,
Cep250, Ptprj, Dpy19l1, Zc3hav1, Dcp2, Mynn, Arsb, Nr2c2, Hdac10, Wdr82, Nt5dc2, Zfp618, Usp54, Wasf1, Styx-ps, Kiz, Fkbp5, Sema6d, Apobec3, Dut, Cnot6, Rassf2, Zeb1, Zfp704, Nsd1,
Il20rb, Gpr161, Smim13, Hdac1-ps, Ca5b, Irf1, Ptrh2, Tarbp1, Trim65, Lancl2, Hnrnpd, Ttll7, Stradb, Wdr5b, Ccdc71l, Scd2, Cbx3, Amacr, Rap2c, 4833420G17Rik, Mb21d2, Galnt4, Kdm2b, Elf1, Sesn3,
Guf1, Ice2, Gm8369, Gnai3, Kif7, Myo9a, Zfp536, Antxr1, Eid1, Fmnl3, Pds5b, Phc3, Hunk, Mphosph9, Xiap, Smpdl3b, Rbl2, Scd1, Dusp16, Rbm4b, Atp2b4, Ethe1, Ranbp17, Ctdspl2, Helz,
Ttf2, Sfxn1, Hmgn2, Stxbp4, Anp32a, Stk10, Smo, Atp9b, Cnot9, C2cd3, Zmym3, Rad51c, Tanc2, Arhgap19, Gm10182, Fbln1, Mpdu1, C1qtnf6, Vps26a, Ints7, Clcf1, Tgfbr2, Gm18953, Ubtf, Ptgs1,
R3hdm2, Pgap1, Hipk3, Angel2, Ppp1r26, Arl2bp, Zfp217, Nkap, Trib1, Cp, Dhx9, Ctdsp1, Zfta, Tmem67, Akap12, Zbtb12, Nfya, Pkdcc, Ms4a4d, Strip2, Timm21, Fam20a, Fads1, Cul7, Ivns1abp,
Ubxn2b, Sik1, Pcolce, Slx4ip, Cdca7, Slfn9, Ddx5, Zfp871, Zmym4, Bmf, Toe1, Cdc40, Cnpy2, Elmod3, Nfib, Cdc6, Lrrc75b, Timeless, Wnt4, Xpnpep3, Gstk1, Rbm5, Dgcr8, Rab6b, Egr2
